Organism: Homo sapiens
Source: Enrichr library RummaGEO DrugPerturbations 2025
Set type: genes differentially expressed after treatment with a drug or compound
Resource: https://rummageo.com/

Up-regulated or higher (505):
DIABLO, H2AX, SNX19, FAF2, GNPDA1, TMEM128, ATG2B, UBR3, TTC14, FBXO44, MKI67, DHX15, EZH2, EIF4E2, DNAJC11, TRAM2, UCK2, ROBO1, NOP56, NANS, UBE2M, MMP24, DDX6, SELENBP1, DNPEP,
RAB3B, RCC1, CEP55, TARBP2, GPC1, ARPC2, ZFP36L2, WDR41, AZIN2, UBE2C, GTPBP6, NUB1, ZNF181, MMP2, SYDE1, RPL15, KLHDC10, CINP, PDIA6, MORF4L2, HNRNPA1, GOLGA4, GOLIM4, DCLRE1B, ELOB,
ZDHHC11, GNL2, CEP57, ZNF516, KEAP1, NSD2, NRSN2, SPARC, TMEM109, GPX1, RPP30, NPAS2, ANKRD11, MIDEAS, SIPA1L3, EPS8L2, YIPF3, ARF1, KDM3B, PRRC2C, POLDIP3, RPP14, MMGT1, BUD23, JARID2,
ALPK3, MYO18B, QSER1, HNRNPH1, KCMF1, PFKM, SMIM12, SRRM1, WRAP53, ITM2C, NSD3, RBBP4, TMSB4X, KDELR1, HDGF, CD46, ATP2A2, CENPE, STK25, STAC3, SET, PIH1D1, PAIP2, ALDH1B1, ALMS1,
PICALM, MAGED1, CTNNB1, SAP30L, GLG1, PCM1, RPL32, ST6GALNAC6, VPS8, FARP2, SON, NPIPA2, WDR82, ZNF697, BECN1, CUL7, RPL41, ARPC4-TTLL3, FLNC, H2AZ2, ILRUN, THBS1, TRIP12, BAG5, PID1,
NCBP3, PAICS, SQLE, ZNF638, PPP4C, PEX10, PLEC, SND1, CHST3, WASF3, TTYH3, SMARCA5, HOXA5, RXYLT1, MSTN, RHOBTB3, PPP1CB, PLRG1, RPL37A, ZNF451, UHRF1, LRFN5, GNL3, GPATCH3, PTPRS,
RPS6, CCNG2, ZNF142, PDLIM3, EZR, ATP6V0B, EHD1, TRAPPC3, H2AC6, KDM6B, TIA1, TMEM14B, CKMT2, CLIC4, IFNGR1, SARAF, DSCAM, RIC8A, EIF3A, CDC37, MTOR, FAM53C, EIF4H, RPL11, SEC16A,
ASMTL, RIPK1, DNAJA1, ATXN7L3B, UBR4, LDLRAD4, YTHDF2, DCLRE1A, UBE4A, CABIN1, ATP5MC3, GNAS, TRIM37, UQCC3, NFXL1, LRP3, TUBB2A, PLEKHG2, FBXW2, AKAP8L, FHOD1, SHROOM3, AKT1, SCCPDH, HNRNPA2B1,
CALR, ANXA5, SERBP1, TOB2, GOLGA8A, KIRREL1, ERLN, CHSY1, NCOR1, ASXL1, ZNF668, DDA1, SMAD3, NMD3, SF3B3, STRN4, TOMM34, HELB, EEF2, PPP1R9B, FAM120A, DKC1, CKB, TMEM69, LMNB2,
NME4, KLHL25, MRPS27, XRCC5, PLD3, PEG10, PPP6R3, NDST1, TUBB3, BUB1, ADAR, SH3YL1, BMPR2, PTPRF, RPL35, LGALS1, SEC23IP, EIF4A3, NR2C1, TUBB4B, ESF1, RERE, ODF2L, IVNS1ABP, CEP192,
ZNF512, MSH2, STIP1, ADD1, ZBTB37, GTF2B, LMO7, MACROD1, CEP97, SLC25A6, NID2, CCSAP, ZNF134, TCEAL9, TOPORS, KLHDC2, BUB3, CLTA, MATR3, HIGD1A, CHLSN, VPS4A, METTL2A, MED25, CNTRL,
PNMA5, MEST, NEK1, CANX, DTX3L, DHCR24, F2RL2, ZNF664, RPS2, HS2ST1, CEMIP2, VPS51, MRPS30, ITGAV, PCDH7, PTGES2, SLC35F5, LAMC1, ZNF875, RMND5A, UGCG, STX12, ZNFX1, RRM2, TIMP3,
CNNM3, CCNA2, CACNA1H, CS, RAVER1, NT5C2, CCZ1B, HIRA, XPR1, TNKS, NOTCH3, RAI14, CHD6, ACAA1, ASPH, HNRNPK, EFNA4, ECPAS, LUC7L2, CKAP5, ADNP2, XRN2, GPSM1, COPS5, SERINC1,
KLF10, PCNX2, RFX2, HNRNPUL1, ZNHIT1, DDX56, GANC, FAM168B, NXPE3, NPM3, SRGAP2, SLC38A1, RAP1A, TNIK, RNF167, TYK2, MTMR1, LRCH4, AUP1, APEX1, POLD2, FKTN, PCBP2, OSBPL2, PHLDB3,
SETD5, TMEM131, CORO1C, ZNF160, TCF12, SSB, DONSON, UHMK1, ANKRD17, CDC42, HSP90B1, VPS13D, UBXN6, RHPN2, SCO2, NEDD4L, TRAK1, MAPK1IP1L, PSD3, SMAD4, ARF5, SRCAP, HSP90AA1, ARF6, C5orf34,
ARID1A, HCFC1, H2AZ1, AEBP2, ARL10, PEPD, TNNC1, PALM2AKAP2, PIK3R1, RAPSN, UCHL1, TASOR, GALE, SPIDR, ANAPC7, GSTZ1, SMIM14, HSD17B12, HACL2, RAB13, COL26A1, IQGAP1, ZC3H13, RPS20, APPL1,
POGLUT3, TANC2, MATN2, EPC1, ABAT, DDOST, TUBG1, DNAJC5, CHD9, TIMMDC1, TTC3, LRIG2, WEE1, CCAR2, ZNF385A, HSD17B11, PPIA, DHX8, GOLM1, TLN1, ARL4C, KMT2D, RPS4X, KPNA6, NBPF14,
STAU1, PNMA1, KDM1A, ENDOV, GRB2, YWHAG, DEAF1, SLC6A8, SLC19A1, MBD1, PLGLB2, MEX3B, CPSF6, NUSAP1, USP34, NAA40, MLST8, RPL6, ACADVL, RPL29, GNB1, ST6GALNAC5, TRIM65, PARK7, EEF1G,
VDAC1, TM9SF3, CNBP, ENTPD5, EFNA5, POLE3, CDK2AP2, RPL12, MAMLD1, HMGCR, CCP110, IRF5, TMSB10, HSPD1, BCLAF1, SGCE, SZT2, SLC35D1, LAMA5, DYNLL1, SUPT6H, RPRD1A, RPS8, GTF2I, GPATCH8,
CEBPZOS, UBE2E3, GOLGB1, COG1, SFTPA2, STARD13, LUZP1, RNF216, SUCLG2, SLC25A3, COMMD5, AHCYL1, HMGN1, GATAD2A, GLRX5, TUBB2B, CNOT6L, ZNF548, PHF10, MCM7, SYVN1, METTL22, SMARCE1, HELQ, TOP2A,
TSLIG3A, SLC25A28, ZNF174, HNRNPC, SDC3

Down-regulated or lower (481):
AARS1 ABCC1 ABCF2 ABRAXAS2 ACBD3 ACSL3 ACVR2A ADAM12 ADAMTS5 AGAP1 AIDA AIMP1 AIMP2 AKAP6 AKR1B1 AKR1B10 AKT2 ALG9 ANKRD13C ANKRD28 ANP32E AP1G1 AP5M1 API5 APIP
APP ARHGAP21 ARHGAP29 ARHGEF2 ARMCX1 ARPC5L ARSA ASAP2 ASH1L ASNS ASS1 ATP11B ATP2B1 ATP5PO ATXN7L2 AZIN2 B4GALNT3 BCAM BCL2L2 BCL9 BEX3 BEX4 BICD2 BRD1 BRD4
BSG BTN3A3 C1D C1orf21 C2CD4C CADPS CALM2 CAMLG CAPNS1 CC2D1A CCDC93 CCDC97 CCNL2 CCT3 CDC123 CDC42EP3 CDH13 CDH15 CEBPG CHAC1 CHAMP1 CHPF2 CHRNA1 CHRND CHTOP
CIRBP CNOT12 COBL COL5A1 COL5A2 COL6A2 COL6A3 COPZ1 COX6B1 COX6C COX7B CRTAC1 CRYZL1 CSDE1 CTNNA1 CWC27 CYB5D1 DAG1 DAND5 DBN1 DCAF7 DCP2 DDR1 DDR2 DDX46
DDX47 DENND4B DMTF1 DNMT1 DOC2B DOCK1 DOCK11 DSTN E2F3 EDEM3 EDF1 EEF1AKMT2 EFHD2 EFNA1 EIF2AK4 EIF3E EIF3M EPB41L2 ERCC3 ERI2 ERICH1 ERLIN1 ERMP1 ESD ETF1
EWSR1 EXOSC8 FAM171B FAM234A FAM50A FANCG FAT1 FBRS FBXL20 FBXO22 FBXW5 FGF13 FKBP1A FKBP2 FN1 FNDC3A FNDC5 FPGT FTH1 GABARAP GARS1 GBA2 GDAP2 GGA2 GGCX
GGNBP2 GIGYF1 GIGYF2 GLIPR2 GLTP GLUL GNL3L GPBP1L1 GPR3 GRID1 GRK2 GTF3C1 GTPBP4 HACD2 HADHB HMGA1 HNRNPD HNRNPU HSP90AB1 HSPA5 HSPA8 HYAL2 IARS1 IGF1R IGF2
IGF2R ILF2 IPO5 IPO7 IQCB1 IRAK1 ISCU ISYNA1 ITGA4 ITGB1 ITPRID2 IWS1 JAM3 JMJD1C KARS1 KAT2A KCTD5 KDM3A KDM5A KIAA0319L KIF5B KLHL41 KMT2A KRR1 L1CAM
LAMP2 LIN7C LRSAM1 LSM3 LUC7L3 MACF1 MAIP1 MAP2K2 MAP3K10 MAP3K14 MAP3K7CL MAST2 MAT2A MB21D2 MDH2 MED12 MEGF10 MEGF8 METAP1 METTL9 MICAL1 MICOS10-NBL1 MID1IP1 MIX23 MKNK1
MON1A MPRIP MRGBP MRPL13 MTAP MTCH1 MTPN MTREX MTSS2 MXRA7 MYBBP1A MYL12A MYOD1 MZF1 NACA NBEAL2 NDUFV1 NFYA NKRF NLGN3 NOM1 NOP53 NOTCH1 NOTCH2 NRDC
NSMAF NSMF NT5DC2 NUP133 OLA1 OLFML2B OPRD1 OPRM1 OR1A1 ORMDL1 OSTM1 PA2G4 PAPSS1 PCBD1 PDCD6 PDHA1 PHF2 PIP4P1 PKNOX1 PLA2G4C PLEKHA6 PLOD1 PLXNB1 PMPCB PNISR
POLDIP2 POLR1A POLR2G POLR3C POM121 POMT1 POTEF PPARA PPFIA4 PPM1G PPP1R13L PREX1 PRMT9 PROSER1 PRPF19 PRR14L PRR32 PRSS53 PSMD12 PSMD8 PTK2 PYCR2 PYGO2 RACK1 RAD23B
RALGDS RANBP2 RANGAP1 RAPGEF2 RARS1 RASSF3 RASSF4 RB1CC1 RBAK-RBAKDN RBSN RCN1 RGMA RIMS3 RIPOR2 RNF20 RNF208 RNF220 RNF44 RPF1 RPL13A RPL14 RPL15 RPL17-C18orf32 RPL18 RPL19
RPL21 RPL26 RPL27 RPL27A RPL28 RPL3 RPL31 RPL34 RPL35A RPL36 RPL37 RPL38 RPL4 RPL8 RPLP0 RPS11 RPS15A RPS24 RPS3 RPS3A RPSA RYR1 S100A13 S100A4 S1PR1
SACM1L SAMD4B SCARB2 SCLY SCRN1 SEMA6B SEMA6C SETD7 SF1 SF3B1 SFT2D2 SIRAL2 SLC20A1 SLC25A21 SLC25A32 SLC25A35 SLC30A9 SLC7A2 SLC9A1 SMARCC1 SMIM44 SMYD1 SNRNP48 SNURF SNX5
SORD SOX8 SPATA6 SPCS3 SPOPL SPOUT1 SPRED1 SPRY2 SPTAN1 SREBF2 SREK1 SRPRA SRSF11 SRSF2 SRSF6 SSNA1 SSRP1 STC2 STOML1 STRADB STX16 SUB1 SULF1 SUPT5H SUPT7L
SYF2 SYTL2 TAF5L TBC1D14 TCOF1 TCP1 TFAP4 THBS3 THEMIS2 THNSL1 THUMPD3 TIAL1 TLK1 TM2D1 TMED10 TMED4 TMEM106C TMEM184B TMEM243 TNPO1 TOMM70 TPT1 TRAF4 TRAPPC2 TRIM38
TRIM44 TRIM45 TRIM63 TRIO TSEN2 TSPAN10 TTC17 TTC21B TTLL7 TUBA1B TUBA4A TUBB TUBB6 TUT4 UBA1 UBA52 UBAC2 UBC UBE2G2 UBE2J1 UBE2R2 UBE2V1 UQCRH USP45 USP47
USP9X VCL VIM VPS13B VPS36 VPS72 WDTC1 WNK1 WSB1 XPO1 XPOT XRCC6 XRN1 YBX1 YBX3 YES1 ZC3H11A ZDHHC8 ZEB2 ZFP62 ZMAT2 ZMIZ1 ZNF292 ZNF316 ZNF512B
ZNF518A ZNF599 ZNF655 ZNF667 ZNF76 ZNF85

Set: GSE147240 0 V 2 DASATINIB HUMAN
Study: GSE147240
